Rucaparib (phosphate)_HCT15
Homo sapiens, Harmonizome dataset Tahoe Therapeutics Tahoe 100M Perturbation Atlas

Rucaparib (phosphate) perturbation in HCT15 cell line (Tahoe Therapeutics)

Set type: drug perturbation
Association: gene-drug perturbation associations by differential expression of gene following drug perturbation
Measurement: gene expression by RNA-seq

Increased expression (100):
- P4HB (prolyl 4-hydroxylase subunit beta)
- AHNAK (AHNAK nucleoprotein)
- NDRG1 (N-myc downstream regulated 1)
- GBE1 (1,4-alpha-glucan branching enzyme 1)
- FAT1 (FAT atypical cadherin 1)
- EEF2 (eukaryotic translation elongation factor 2)
- EIF4G2 (eukaryotic translation initiation factor 4 gamma 2)
- ERRFI1 (ERBB receptor feedback inhibitor 1)
- P4HA1 (prolyl 4-hydroxylase subunit alpha 1)
- MYH9 (myosin heavy chain 9)
- TBC1D22A (TBC1 domain family member 22A)
- FHIP1A (FHF complex subunit HOOK interacting protein 1A)
- GOLGA4 (golgin A4)
- ENO1 (enolase 1)
- RBPJ (recombination signal binding protein for immunoglobulin kappa J region)
- CANX (calnexin)
- NUP58 (nucleoporin 58)
- EEF1A1 (eukaryotic translation elongation factor 1 alpha 1)
- UBA6 (ubiquitin like modifier activating enzyme 6)
- VEGFA (vascular endothelial growth factor A)
- SLC2A3 (solute carrier family 2 member 3)
- HOOK2 (hook microtubule tethering protein 2)
- ANKRD11 (ankyrin repeat domain 11)
- FTH1 (ferritin heavy chain 1)
- RNMT (RNA guanine-7 methyltransferase)
- PABPC1 (poly(A) binding protein cytoplasmic 1)
- ERO1A (endoplasmic reticulum oxidoreductase 1 alpha)
- PDIA4 (protein disulfide isomerase family A member 4)
- CSDE1 (cold shock domain containing E1)
- ZNF638 (zinc finger protein 638)
- HSP90AB1 (heat shock protein 90 alpha family class B member 1)
- YEATS2 (YEATS domain containing 2)
- SRRM2 (serine/arginine repetitive matrix 2)
- FLNA (filamin A)
- RUNX1 (RUNX family transcription factor 1)
- SBF2 (SET binding factor 2)
- TTC3 (tetratricopeptide repeat domain 3)
- NBAS (NBAS subunit of NRZ tethering complex)
- LRBA (LPS responsive beige-like anchor protein)
- TNKS (tankyrase)
- TXNRD1 (thioredoxin reductase 1)
- IMMP2L (inner mitochondrial membrane peptidase subunit 2)
- BIRC6 (baculoviral IAP repeat containing 6)
- SLC2A1 (solute carrier family 2 member 1)
- ZNF292 (zinc finger protein 292)
- TMF1 (TATA element modulatory factor 1)
- BNIP3L (BCL2 interacting protein 3 like)
- TPM3 (tropomyosin 3)
- SMG1 (SMG1 nonsense mediated mRNA decay associated PI3K related kinase)
- CSNK1A1 (casein kinase 1 alpha 1)
- COPA (coat protein complex I subunit alpha)
- ZCCHC7 (zinc finger CCHC-type containing 7)
- UACA (uveal autoantigen with coiled-coil domains and ankyrin repeats)
- HELZ (helicase with zinc finger)
- KMT2C (lysine methyltransferase 2C)
- RLF (RLF zinc finger)
- AGAP1 (ArfGAP with GTPase domain, ankyrin repeat and PH domain 1)
- TRA2A (transformer 2 alpha homolog)
- RBFOX2 (RNA binding fox-1 homolog 2)
- DDIT4 (DNA damage inducible transcript 4)
- TRIP12 (thyroid hormone receptor interactor 12)
- HERPUD1 (homocysteine inducible ER protein with ubiquitin like domain 1)
- GFPT1 (glutamine--fructose-6-phosphate transaminase 1)
- SETD5 (SET domain containing 5)
- HSPA9 (heat shock protein family A (Hsp70) member 9)
- HSPA8 (heat shock protein family A (Hsp70) member 8)
- PCBP2 (poly(rC) binding protein 2)
- GARS1 (glycyl-tRNA synthetase 1)
- RPL3 (ribosomal protein L3)
- KIF5B (kinesin family member 5B)
- SAMD4A (sterile alpha motif domain containing 4A)
- CNOT1 (CCR4-NOT transcription complex subunit 1)
- PIK3C2A (phosphatidylinositol-4-phosphate 3-kinase catalytic subunit type 2 alpha)
- HSP90B1 (heat shock protein 90 beta family member 1)
- MARK3 (microtubule affinity regulating kinase 3)
- MAP2K1 (mitogen-activated protein kinase kinase 1)
- OGA (O-GlcNAcase)
- COG5 (component of oligomeric golgi complex 5)
- NPM1 (nucleophosmin 1)
- RAB3GAP1 (RAB3 GTPase activating protein catalytic subunit 1)
- OGT (O-linked N-acetylglucosamine (GlcNAc) transferase)
- KDM2A (lysine demethylase 2A)
- WDFY3 (WD repeat and FYVE domain containing 3)
- ATXN1 (ataxin 1)
- MLLT10 (MLLT10 histone lysine methyltransferase DOT1L cofactor)
- APLP2 (amyloid beta precursor like protein 2)
- LOC112694756 (uncharaterized LOC112694756)
- TOP2A (DNA topoisomerase II alpha)
- SPTBN1 (spectrin beta, non-erythrocytic 1)
- RAB7A (RAB7A, member RAS oncogene family)
- RCOR1 (REST corepressor 1)
- BHLHE40 (basic helix-loop-helix family member e40)
- SLC7A11 (solute carrier family 7 member 11)
- PMM2 (phosphomannomutase 2)
- NFAT5 (nuclear factor of activated T cells 5)
- OLA1 (Obg like ATPase 1)
- BRD2 (bromodomain containing 2)
- LRRFIP1 (LRR binding FLII interacting protein 1)
- LPP (LIM domain containing preferred translocation partner in lipoma)
- PFKFB3 (6-phosphofructo-2-kinase/fructose-2,6-biphosphatase 3)

Decreased expression (100):
- PTMA (prothymosin alpha)
- TMSB10 (thymosin beta 10)
- FTL (ferritin light chain)
- TPT1 (tumor protein, translationally-controlled 1)
- SCD (stearoyl-CoA desaturase)
- RPS24 (ribosomal protein S24)
- RPLP1 (ribosomal protein lateral stalk subunit P1)
- RPS19 (ribosomal protein S19)
- RPL31 (ribosomal protein L31)
- HSP90AA1 (heat shock protein 90 alpha family class A member 1)
- RPL12 (ribosomal protein L12)
- HSPA5 (heat shock protein family A (Hsp70) member 5)
- GAPDH (glyceraldehyde-3-phosphate dehydrogenase)
- RPL35A (ribosomal protein L35a)
- RPS25 (ribosomal protein S25)
- LMNA (lamin A/C)
- RPS6 (ribosomal protein S6)
- S100A9 (S100 calcium binding protein A9)
- RPL34 (ribosomal protein L34)
- SLC25A36 (solute carrier family 25 member 36)
- S100A10 (S100 calcium binding protein A10)
- EIF1 (eukaryotic translation initiation factor 1)
- RPL26 (ribosomal protein L26)
- PNRC1 (proline rich nuclear receptor coactivator 1)
- RPS21 (ribosomal protein S21)
- SPDYA (speedy/RINGO cell cycle regulator family member A)
- RPL23 (ribosomal protein L23)
- CD55 (CD55 molecule (Cromer blood group))
- KRT19 (keratin 19)
- RPL32 (ribosomal protein L32)
- UGDH (UDP-glucose 6-dehydrogenase)
- RPL11 (ribosomal protein L11)
- MT2A (metallothionein 2A)
- HMGB1 (high mobility group box 1)
- INTS6 (integrator complex subunit 6)
- EPCAM (epithelial cell adhesion molecule)
- CCND1 (cyclin D1)
- RPL36AL (ribosomal protein L36a like)
- PRDX2 (peroxiredoxin 2)
- MYL12B (myosin light chain 12B)
- CCT4 (chaperonin containing TCP1 subunit 4)
- RPS16 (ribosomal protein S16)
- RPS5 (ribosomal protein S5)
- ZBTB20 (zinc finger and BTB domain containing 20)
- RPLP2 (ribosomal protein lateral stalk subunit P2)
- TUBB (tubulin beta class I)
- CBX3 (chromobox 3)
- GCC2 (GRIP and coiled-coil domain containing 2)
- SEPTIN7 (septin 7)
- TBCA (tubulin folding cofactor A)
- CALM1 (calmodulin 1)
- ZMYND8 (zinc finger MYND-type containing 8)
- TKT (transketolase)
- PERP (p53 apoptosis effector related to PMP22)
- RPL38 (ribosomal protein L38)
- RPS23 (ribosomal protein S23)
- RPS20 (ribosomal protein S20)
- RPS13 (ribosomal protein S13)
- HNRNPH1 (heterogeneous nuclear ribonucleoprotein H1)
- RPL30 (ribosomal protein L30)
- RPL36 (ribosomal protein L36)
- DCAF6 (DDB1 and CUL4 associated factor 6)
- RPL36A (ribosomal protein L36a)
- RPS29 (ribosomal protein S29)
- RPLP0 (ribosomal protein lateral stalk subunit P0)
- HSPB1 (heat shock protein family B (small) member 1)
- MYL12A (myosin light chain 12A)
- GNAS (GNAS complex locus)
- SERF2 (small EDRK-rich factor 2)
- TUBA1B (tubulin alpha 1b)
- CALM2 (calmodulin 2)
- NDUFA1 (NADH:ubiquinone oxidoreductase subunit A1)
- RBBP6 (RB binding protein 6, ubiquitin ligase)
- PDLIM5 (PDZ and LIM domain 5)
- NFIA (nuclear factor I A)
- NOL7 (nucleolar protein 7)
- RPS27 (ribosomal protein S27)
- EGR1 (early growth response 1)
- FAM133B (family with sequence similarity 133 member B)
- STAT1 (signal transducer and activator of transcription 1)
- HNRNPU (heterogeneous nuclear ribonucleoprotein U)
- TPM4 (tropomyosin 4)
- LRRC23 (leucine rich repeat containing 23)
- RPL8 (ribosomal protein L8)
- VCL (vinculin)
- RPS15 (ribosomal protein S15)
- SSB (small RNA binding exonuclease protection factor La)
- PSME1 (proteasome activator subunit 1)
- PELI1 (pellino E3 ubiquitin protein ligase 1)
- RPL27 (ribosomal protein L27)
- IER3 (immediate early response 3)
- UQCRB (ubiquinol-cytochrome c reductase binding protein)
- CEBPZOS (CEBPZ opposite strand)
- SIK3 (SIK family kinase 3)
- PURA (purine rich element binding protein A)
- DDX17 (DEAD-box helicase 17)
- NT5C2 (5'-nucleotidase, cytosolic II)
- ZNF652 (zinc finger protein 652)
- TNRC6B (trinucleotide repeat containing adaptor 6B)
- NUCB2 (nucleobindin 2)
